Silenced gene: CARD10
Species: Homo sapiens
Database: CM4AI KOLF21J CRISPRi Gene Perturbation Atlas, Harmonizome

Up-regulated genes (197):
AGBL4, AGR2, ALAS2, ALG10B, ALX4, AMIGO1, ARHGEF16, ASB12, ATP1A4, BAAT, BFSP2, BTC, C19orf47, C22orf15, C2CD4B, C6orf58, CALHM1, CAMKK2, CAPN1, CAPZA1, CATSPER3, CCDC9B, CCL5, CD22, CDC25B,
CDH15, CEMP1, CER1, CHRDL2, CIC, CIMAP1D, CIMIP6, CLDN22, CLEC1A, CLIP4, CMC2, CMPK2, CNR2, COL6A5, COMP, COTL1, CRB1, CRYBB3, CYP2C19, DEFB119, DNAJB1, DNAJB12, DRC12, DSG3, ERAP2,
ERFL, ETAA1, ETV3L, FAIM2, FAM221B, FFAR4, FGF7, FIBIN, FILIP1L, FMOD, FSBP, GATA3, GDNF, GDPD4, GDPD5, GFM1, GPAT2, GPBAR1, GPR21, GPR68, GPX7, GTF2A1L, H3-3A, HAMP, HAUS4,
HES3, HLF, HRG, HUS1B, IFITM5, IL36G, IL5, ITGB3, ITIH6, IZUMO3, KCNA6, KCND3, KIAA2013, KLF2, KLHL6, KRABD5, KRT17, KRT222, LDLRAP1, LGI4, LMO1, LOC124905976, LRRC31, LSP1, LURAP1L,
MDP1, MISP, MMP17, MOV10L1, MS4A7, MT1B, MTO1, MYH15, NDST4, NEK7, NLRP8, NOC2L, NOS2, NR5A1, NT5C1B, OR2AG1, OR2AG2, OR2D3, OR2H2, OR51B2, ORMDL3, OSR2, P2RX6, P2RY2, PCDHB6,
PCDHB9, PFDN5, PIGV, PIK3C2G, PLA2G4E, PLAAT2, PLCB4, PNMA6F, PNPLA1, POF1B, POPDC2, PPIE, PRH2, PROZ, PRR4, PRRC2C, RAD21, RASSF10, RBPJL, RNF224, RS1, SAMD5, SCN2B, SEC14L4, SH3BP2,
SKOR1, SKP1, SLC10A6, SLC19A1, SLC22A16, SLC22A7, SLC32A1, SLC39A5, SLCO2B1, SLX1A, SNAI2, SP5, SPMIP6, SRI, SULT1A2, SULT2A1, SUSD2, TAS1R1, TCL1B, TEX101, TEX35, THSD8, THY1, TM4SF19, TMEM176A,
TMEM225, TMEM70, TMEM72, TMSB4X, TP53, TRIM77, TRPV2, TSKS, TTC16, TUBA3D, UBASH3A, UBL5, UGP2, UTS2, VHLL, VWA3B, WDR97, XAF1, ZEB1, ZFYVE27, ZNF132, ZNF528
